# Up-regulated Proteins In Muscles Of 10 Mon HD Q175 Vs Q20 Mice PXD010957

Organism: Homo sapiens
Source: Enrichr library HDSigDB Human 2021
Set type: gene signatures collected for Huntington's disease research
Resource: https://www.hdinhd.org/

Genes (71):
CAT, H1-5, H2AJ, ENDOG, TPPP3, NACC2, FASTKD2, SPTB, ACIN1, PNKD, NAA16, MINDY3, FABP4, LMNB2, G6PD, UBE3B, CRIP1, ARPC1B, TMEM205, PAK2, NUP153, ALDH2, XRCC5, CYB5A, CCDC102A,
CDC37, APOA4, YARS1, H2AC4, XPNPEP1, F12, TSPAN15, SNX6, DCN, H1-2, SERPINB1, RBM28, FASN, ARMC6, CGNL1, AQP7P3, COA4, STARD7, ABLIM2, HACL2, UBTF, PPP2R5A, GIT1, FAM13A, SERPIND1,
H2AC8, HSD17B4, PTPN6, AQP7, TTN, DDX5, TTC38, ALDH3A2, CHIA, SNX2, FLOT1, ANXA3, STARD10, CYGB, AQP7B, SPTAN1, APOH, DCPS, TKT, HRAS, ATP6V1D
